Set: LJP006 MCF10A 24H-torin-1-0.12
Species: Homo sapiens
Database: Enrichr library LINCS L1000 Chem Pert
Set type: genes differentially expressed after treatment with a drug or compound
Resource: https://clue.io/

Up-regulated or higher (92):
- ADAM28 (ADAM metallopeptidase domain 28)
- AHNAK2 (AHNAK nucleoprotein 2)
- AKAP12 (A-kinase anchoring protein 12)
- AMIGO2 (adhesion molecule with Ig like domain 2)
- AREG (amphiregulin)
- ATP9A (ATPase phospholipid transporting 9A)
- BCAS3 (BCAS3 microtubule associated cell migration factor)
- BNIP3L (BCL2 interacting protein 3 like)
- CA12 (carbonic anhydrase 12)
- CAMK2N1 (calcium/calmodulin dependent protein kinase II inhibitor 1)
- CAPN1 (calpain 1)
- CCNG2 (cyclin G2)
- CD55 (CD55 molecule (Cromer blood group))
- CD59 (CD59 molecule (CD59 blood group))
- CD9 (CD9 molecule)
- CDH3 (cadherin 3)
- CTSB (cathepsin B)
- DCN (decorin)
- DEPP1 (DEPP autophagy regulator 1)
- DSE (dermatan sulfate epimerase)
- DUSP4 (dual specificity phosphatase 4)
- DUSP6 (dual specificity phosphatase 6)
- EFEMP1 (EGF-like fibulin extracellular matrix protein 1)
- EGFR (epidermal growth factor receptor)
- EMP1 (epithelial membrane protein 1)
- ENO2 (enolase 2)
- FABP4 (fatty acid binding protein 4)
- FAM30A (family with sequence similarity 30 member A)
- FAXDC2 (fatty acid hydroxylase domain containing 2)
- FHL1 (four and a half LIM domains 1)
- FLNB (filamin B)
- FN1 (fibronectin 1)
- FOXD1 (forkhead box D1)
- FZD7 (frizzled class receptor 7)
- GDI1 (GDP dissociation inhibitor 1)
- GM2A (ganglioside GM2 activator)
- GPX3 (glutathione peroxidase 3)
- GRN (granulin precursor)
- GSN (gelsolin)
- HLA-DQA1 (major histocompatibility complex, class II, DQ alpha 1)
- HMGA2 (high mobility group AT-hook 2)
- HOPX (HOP homeobox)
- IGBP1 (immunoglobulin binding protein 1)
- IGF2BP2 (insulin like growth factor 2 mRNA binding protein 2)
- IGFBP7 (insulin like growth factor binding protein 7)
- INHBA (inhibin subunit beta A)
- IRS1 (insulin receptor substrate 1)
- ITGA3 (integrin subunit alpha 3)
- ITGB4 (integrin subunit beta 4)
- ITGB5 (integrin subunit beta 5)
- ITGB6 (integrin subunit beta 6)
- JAG1 (jagged canonical Notch ligand 1)
- LAMA3 (laminin subunit alpha 3)
- LAMB3 (laminin subunit beta 3)
- LAMC2 (laminin subunit gamma 2)
- LDOC1 (LDOC1 regulator of NFKB signaling)
- LPAR1 (lysophosphatidic acid receptor 1)
- LTBP1 (latent transforming growth factor beta binding protein 1)
- MAFF (MAF bZIP transcription factor F)
- MGLL (monoglyceride lipase)
- MME (membrane metalloendopeptidase)
- MTSS1 (MTSS I-BAR domain containing 1)
- MYL9 (myosin light chain 9)
- MYO6 (myosin VI)
- NOTCH2NLA (notch 2 N-terminal like A)
- NT5E (5'-nucleotidase ecto)
- OPTN (optineurin)
- OSMR (oncostatin M receptor)
- PDGFC (platelet derived growth factor C)
- PPL (periplakin)
- PTK2B (protein tyrosine kinase 2 beta)
- PXDN (peroxidasin)
- RTL8C (retrotransposon Gag like 8C)
- SEMA3C (semaphorin 3C)
- SH3BGRL (SH3 domain binding glutamate rich protein like)
- SLC16A3 (solute carrier family 16 member 3)
- SOX4 (SRY-box transcription factor 4)
- SPINK2 (serine peptidase inhibitor Kazal type 2)
- SPINT1 (serine peptidase inhibitor, Kunitz type 1)
- SRPX (sushi repeat containing protein X-linked)
- TFPI (tissue factor pathway inhibitor)
- TFPI2 (tissue factor pathway inhibitor 2)
- TGFB1I1 (transforming growth factor beta 1 induced transcript 1)
- TGFBR2 (transforming growth factor beta receptor 2)
- TNIP1 (TNFAIP3 interacting protein 1)
- TPM2 (tropomyosin 2)
- TPP1 (tripeptidyl peptidase 1)
- TRIB1 (tribbles pseudokinase 1)
- TUBB6 (tubulin beta 6 class V)
- VNN1 (vanin 1)
- ZNF185 (zinc finger protein 185 with LIM domain)
- ZNF277 (zinc finger protein 277)

Down-regulated or lower (85):
ZWINT RFC3 YES1 CXCL8 EPB41L3 SPC25 GAL LTF TPX2 ALDH1A1 CSE1L CKS2 PLK1 RRM2 NUP107 RBM14 PRC1 TMPO NFIB MCM10 UBE2S KIF14 H2AZ1 HSPB8 CDH2
PSAT1 SUV39H1 PTGES3 H4C3 MAD2L1 CDC20 TSPAN8 CDKN3 AKR1B10 MYBL2 SRSF3 FOXM1 AZGP1 SCML1 DBF4 BUB1 EXO1 PARP2 CCNA2 PPIF MOCS2 PBK KPNA2 MCAM TFAM
CYCS HAT1 GINS2 BIRC5 KIF20A DLGAP5 ITGAE COTL1 TRIP13 FEN1 NCAPG GCH1 AURKA ZWILCH CENPA NUP98 CDC6 CXCL1 ADI1 ANP32E CCNF HMGB2 LYN DDIT4 CEP55
NEK2 ASS1 DEPDC1 SKP2 GTSE1 PRPF4 CDC25A GINS1 SORD CDK1
